# CRCGN013_HEPG2_24H:B05

Organism: Homo sapiens
Source: Harmonizome dataset Carcinogenome Chemical Perturbation Carcinogenicity Signatures
Set type: small molecule perturbation
Association: gene-small molecule perturbation associations by differential expression of gene following small molecule perturbation
Measurement: gene expression by L1000 assay

DMSO perturbation at 24 h in HEPG2 (Carcinogenome)

Increased expression (22):
CIAO3, UBQLN2, E2F2, ADRB2, RPL39L, MYLK, DYNLT3, KLHL21, ATP11B, LCN2, PLSCR1, CYCS, CARMIL1, POLE2, HLA-DRA, NFATC4, ANO1, JADE2, ADAT1, UGT8, CASP10, CNPY3

Decreased expression (22):
LDHD, TRIB3, ITFG1, MRPS16, TUBB6, IARS2, CCNB2, GNAS, SNX11, LSM5, HLA-DMA, PCNA, SCAND1, STK16, GDF15, TLR4, GDPD5, AHR, ST6GALNAC2, TFPI2, DHRS7, GOLGA8F
